# LJP005 SKBR3 3H-CYT387-10

Organism: Homo sapiens
Source: Enrichr library LINCS L1000 Chem Pert
Set type: genes differentially expressed after treatment with a drug or compound
Resource: https://clue.io/

Up-regulated or higher (58):
- AGR2 (anterior gradient 2, protein disulphide isomerase family member)
- AKR1C2 (aldo-keto reductase family 1 member C2)
- AKR1C3 (aldo-keto reductase family 1 member C3)
- ALOX5AP (arachidonate 5-lipoxygenase activating protein)
- AREG (amphiregulin)
- ATP1B1 (ATPase Na+/K+ transporting subunit beta 1)
- CCL20 (C-C motif chemokine ligand 20)
- CDC42 (cell division cycle 42)
- CEACAM6 (CEA cell adhesion molecule 6)
- COL3A1 (collagen type III alpha 1 chain)
- CPD (carboxypeptidase D)
- CXCL8 (C-X-C motif chemokine ligand 8)
- CYP1B1 (cytochrome P450 family 1 subfamily B member 1)
- DDIT4 (DNA damage inducible transcript 4)
- DES (desmin)
- DUSP4 (dual specificity phosphatase 4)
- EMP3 (epithelial membrane protein 3 (MAM blood group))
- ENO1 (enolase 1)
- EREG (epiregulin)
- EZR (ezrin)
- FKBP1B (FKBP prolyl isomerase 1B)
- G0S2 (G0/G1 switch 2)
- GSTM3 (glutathione S-transferase mu 3)
- H1-0 (H1.0 linker histone)
- HLA-B (major histocompatibility complex, class I, B)
- ITGAM (integrin subunit alpha M)
- LAPTM4B (lysosomal protein transmembrane 4 beta)
- LTA4H (leukotriene A4 hydrolase)
- MAP7 (microtubule associated protein 7)
- MBP (myelin basic protein)
- NFKBIA (NFKB inhibitor alpha)
- NME1 (NME/NM23 nucleoside diphosphate kinase 1)
- OAT (ornithine aminotransferase)
- PDZK1IP1 (PDZK1 interacting protein 1)
- PEG3 (paternally expressed 3)
- PER1 (period circadian regulator 1)
- PHLDA1 (pleckstrin homology like domain family A member 1)
- PLS1 (plastin 1)
- PNMA2 (PNMA family member 2)
- PPP1R3C (protein phosphatase 1 regulatory subunit 3C)
- PROM1 (prominin 1)
- RAB11FIP1 (RAB11 family interacting protein 1)
- RAMP1 (receptor activity modifying protein 1)
- SERPINB1 (serpin family B member 1)
- SERPINE2 (serpin family E member 2)
- SOX9 (SRY-box transcription factor 9)
- SRRM2 (serine/arginine repetitive matrix 2)
- SST (somatostatin)
- TICAM1 (TIR domain containing adaptor molecule 1)
- TIPARP (TCDD inducible poly(ADP-ribose) polymerase)
- TNFAIP3 (TNF alpha induced protein 3)
- TNNC2 (troponin C2, fast skeletal type)
- TSPAN8 (tetraspanin 8)
- TUBB2A (tubulin beta 2A class IIa)
- TUSC3 (tumor suppressor candidate 3)
- XIST (X inactive specific transcript)
- YBX3 (Y-box binding protein 3)
- YWHAE (tyrosine 3-monooxygenase/tryptophan 5-monooxygenase activation protein epsilon)

Down-regulated or lower (53):
- MTSS1 (MTSS I-BAR domain containing 1)
- NRN1 (neuritin 1)
- RPP38 (ribonuclease P/MRP subunit p38)
- FAS (Fas cell surface death receptor)
- CCNA2 (cyclin A2)
- NEDD9 (neural precursor cell expressed, developmentally down-regulated 9)
- AURKA (aurora kinase A)
- ANOS1 (anosmin 1)
- ASPM (assembly factor for spindle microtubules)
- AUTS2 (activator of transcription and developmental regulator AUTS2)
- F2R (coagulation factor II thrombin receptor)
- LIMCH1 (LIM and calponin homology domains 1)
- GOLGA8A (golgin A8 family member A)
- ADGRG2 (adhesion G protein-coupled receptor G2)
- ADRB2 (adrenoceptor beta 2)
- RBM34 (RNA binding motif protein 34)
- BAMBI (BMP and activin membrane bound inhibitor)
- KRT17 (keratin 17)
- KHDC4 (KH domain containing 4, pre-mRNA splicing factor)
- MYLK (myosin light chain kinase)
- LAP3 (leucine aminopeptidase 3)
- GADD45B (growth arrest and DNA damage inducible beta)
- NR2F1 (nuclear receptor subfamily 2 group F member 1)
- GSDME (gasdermin E)
- LBH (LBH regulator of Wnt signaling pathway)
- PTGDS (prostaglandin D2 synthase)
- CCNF (cyclin F)
- GARRE1 (granule associated Rac and RHOG effector 1)
- NUP50 (nucleoporin 50)
- FGFR3 (fibroblast growth factor receptor 3)
- RPS4Y1 (ribosomal protein S4 Y-linked 1)
- CD58 (CD58 molecule)
- PLK1 (polo like kinase 1)
- DKK3 (dickkopf Wnt signaling pathway inhibitor 3)
- MAT2A (methionine adenosyltransferase 2A)
- ZIC1 (Zic family zinc finger 1)
- ZNF22 (zinc finger protein 22)
- GABBR2 (gamma-aminobutyric acid type B receptor subunit 2)
- YKT6 (YKT6 vesicular SNARE protein)
- BLNK (B cell linker)
- ZFC3H1 (zinc finger C3H1-type containing)
- GBP1 (guanylate binding protein 1)
- HES1 (hes family bHLH transcription factor 1)
- CLIC5 (CLIC family member 5)
- DHRS2 (dehydrogenase/reductase 2)
- BASP1 (brain abundant membrane attached signal protein 1)
- CHI3L1 (chitinase 3 like 1)
- BMP7 (bone morphogenetic protein 7)
- FAM107A (family with sequence similarity 107 member A)
- SLIT2 (slit guidance ligand 2)
- TRIM29 (tripartite motif containing 29)
- NDC80 (NDC80 kinetochore complex component)
- TCF4 (transcription factor 4)
